# Loperamide (hydrochloride)_SW 1271

Organism: Homo sapiens
Source: Harmonizome dataset Tahoe Therapeutics Tahoe 100M Perturbation Atlas
Set type: drug perturbation
Association: gene-drug perturbation associations by differential expression of gene following drug perturbation
Measurement: gene expression by RNA-seq

Loperamide (hydrochloride) perturbation in SW 1271 cell line (Tahoe Therapeutics)

Increased expression (100):
HILPDA, WAC, TOP2A, HSP90AB1, NPM1, CANX, HSP90AA1, LDHA, TAF1D, SET, FXR1, LCORL, ITCH, ECT2, RSRC1, NUP58, SREK1, YWHAZ, YBX3, DTNA, CENPF, MBNL1, ATP13A3, HMGB2, BIRC3,
GOLGA4, DNER, CKAP5, ZNF292, DERA, TPX2, PUM2, CALM2, HNRNPU, ANXA1, DYNC1H1, PPIL4, SLC2A3, QKI, HSPD1, BASP1, HNRNPDL, SEC24A, TPR, ANKRD28, PSMD14, TMF1, TRPC4AP, NSD2, KIF5B,
CTNNA1, ANLN, TFG, XPO1, HNRNPA3, HSP90B1, BNIP3L, HELZ, ASXL1, HLTF, IWS1, MNAT1, ENO1, MACF1, JMJD1C, CHD1, PNN, ZFR, GPBP1, CAPRIN2, WBP11, NFKBIA, PGM3, CBFA2T2, LSM14A,
EPRS1, RHEB, ZNF207, RACK1, MED12, UBP1, PPIG, RAB14, MATR3, ZNF638, CEP170, EPC1, BZW1, TTK, WDR36, USP37, RNF145, IPO7, CKAP2, RPL34, UBE2K, UBQLN1, MRE11, CDK17, MAP3K5

Decreased expression (100):
GAPDH, RPLP1, TPT1, MT2A, HMGA2, OSMR, IGF2, N4BP2L2, OASL, RPL35A, ZC3HAV1, NF1, IMMP2L, MBD5, HNRNPH1, SLC25A37, AGAP1, ZSWIM6, PRKCA, PLOD2, GNAS, FN1, TMSB10, EGR1, RPS13,
FTL, ENO2, EGFR, RPL37, RPL12, PITPNC1, HLA-B, NDRG1, RPLP2, SDC4, PKM, DDX60, RPL23, INTS6, POTEF, RABGAP1L, PTK2, GBE1, ZBTB20, HLA-A, ZC3H13, ZMYND8, GPHN, SERPINE1, IFIH1,
CCNH, RNF213, BMPR2, NT5E, PTPRG, SBF2, LOC102724023, ERCC6L2, SIPA1L3, FTH1, IER3, TCF12, PRELID2, RAB7A, IFITM3, STXBP1, ZFP36L1, ASPH, RPL36, CFDP1, BICD1, VIM, TAOK3, PRH1, PHLDB2,
RAPGEF6, EXT1, SEM1, RPL19, SOS1, PRKD3, TOMM7, RPS29, VTI1A, MYO9B, ATXN2, PRRC2B, AKAP12, SMAD3, VCL, AOPEP, PTPN14, VDAC1, SLC6A6, SLCO4A1, ACTG1, GDI1, PDE4D, SVIL, ANKHD1
